Organism: Homo sapiens
Source: Harmonizome dataset Tahoe Therapeutics Tahoe 100M Perturbation Atlas
Set type: drug perturbation
Association: gene-drug perturbation associations by differential expression of gene following drug perturbation
Measurement: gene expression by RNA-seq

Increased expression (100):
- ERO1A (endoplasmic reticulum oxidoreductase 1 alpha)
- TXNRD1 (thioredoxin reductase 1)
- FTH1 (ferritin heavy chain 1)
- OSMR (oncostatin M receptor)
- CES1 (carboxylesterase 1)
- GPRC5A (G protein-coupled receptor class C group 5 member A)
- LAMA4 (laminin subunit alpha 4)
- SEMA3C (semaphorin 3C)
- CYP24A1 (cytochrome P450 family 24 subfamily A member 1)
- ELL2 (elongation factor for RNA polymerase II 2)
- NAMPT (nicotinamide phosphoribosyltransferase)
- LRP1B (LDL receptor related protein 1B)
- PHLDA1 (pleckstrin homology like domain family A member 1)
- LAMC2 (laminin subunit gamma 2)
- TMTC2 (transmembrane O-mannosyltransferase targeting cadherins 2)
- BLZF1 (basic leucine zipper nuclear factor 1)
- PTGS2 (prostaglandin-endoperoxide synthase 2)
- NR3C1 (nuclear receptor subfamily 3 group C member 1)
- LMO7 (LIM domain 7)
- SOD2 (superoxide dismutase 2)
- NPC1 (NPC intracellular cholesterol transporter 1)
- ERRFI1 (ERBB receptor feedback inhibitor 1)
- AGO2 (argonaute RISC catalytic component 2)
- PATJ (PATJ crumbs cell polarity complex component)
- EFNA5 (ephrin A5)
- DOCK5 (dedicator of cytokinesis 5)
- SYAP1 (synapse associated protein 1)
- FAAH2 (fatty acid amide hydrolase 2)
- SRGAP1 (SLIT-ROBO Rho GTPase activating protein 1)
- FRY (FRY microtubule binding protein)
- SLTM (SAFB like transcription modulator)
- CCNL1 (cyclin L1)
- LGALS12 (galectin 12)
- MYO1B (myosin IB)
- ATP2B1 (ATPase plasma membrane Ca2+ transporting 1)
- GCLC (glutamate-cysteine ligase catalytic subunit)
- ARL5B (ARF like GTPase 5B)
- ROBO1 (roundabout guidance receptor 1)
- RNF149 (ring finger protein 149)
- PTPN12 (protein tyrosine phosphatase non-receptor type 12)
- TJP1 (tight junction protein 1)
- CD55 (CD55 molecule (Cromer blood group))
- ITGB5 (integrin subunit beta 5)
- KYNU (kynureninase)
- MCTP1 (multiple C2 and transmembrane domain containing 1)
- PLAUR (plasminogen activator, urokinase receptor)
- ZBTB20 (zinc finger and BTB domain containing 20)
- JMJD1C (jumonji domain containing 1C)
- FOXP1 (forkhead box P1)
- BPTF (bromodomain PHD finger transcription factor)
- LPCAT2 (lysophosphatidylcholine acyltransferase 2)
- RAB27B (RAB27B, member RAS oncogene family)
- FRMD4B (FERM domain containing 4B)
- NSUN6 (NOP2/Sun RNA methyltransferase 6)
- TES (testin LIM domain protein)
- REL (REL proto-oncogene, NF-kB subunit)
- BRWD3 (bromodomain and WD repeat domain containing 3)
- MGAT4C (MGAT4 family member C)
- FZR1 (fizzy and cell division cycle 20 related 1)
- PTPRD (protein tyrosine phosphatase receptor type D)
- ST14 (ST14 transmembrane serine protease matriptase)
- RALGAPA2 (Ral GTPase activating protein catalytic subunit alpha 2)
- MINDY2 (MINDY lysine 48 deubiquitinase 2)
- NGLY1 (N-glycanase 1)
- RTN4 (reticulon 4)
- CPEB2 (cytoplasmic polyadenylation element binding protein 2)
- NDRG1 (N-myc downstream regulated 1)
- RABGEF1 (RAB guanine nucleotide exchange factor 1)
- SPAG9 (sperm associated antigen 9)
- UBR1 (ubiquitin protein ligase E3 component n-recognin 1)
- MKI67 (marker of proliferation Ki-67)
- SPRED2 (sprouty related EVH1 domain containing 2)
- YWHAZ (tyrosine 3-monooxygenase/tryptophan 5-monooxygenase activation protein zeta)
- STAT1 (signal transducer and activator of transcription 1)
- SCLT1 (sodium channel and clathrin linker 1)
- ADGRF1 (adhesion G protein-coupled receptor F1)
- ANK3 (ankyrin 3)
- PPP6R2 (protein phosphatase 6 regulatory subunit 2)
- TSC22D2 (TSC22 domain family member 2)
- ZBTB1 (zinc finger and BTB domain containing 1)
- DCUN1D3 (defective in cullin neddylation 1 domain containing 3)
- AREG (amphiregulin)
- BRWD1 (bromodomain and WD repeat domain containing 1)
- EGR1 (early growth response 1)
- ZMYND8 (zinc finger MYND-type containing 8)
- BIRC3 (baculoviral IAP repeat containing 3)
- CPE (carboxypeptidase E)
- UBE2D3 (ubiquitin conjugating enzyme E2 D3)
- ZNF292 (zinc finger protein 292)
- WDR26 (WD repeat domain 26)
- EYA2 (EYA transcriptional coactivator and phosphatase 2)
- FGD6 (FYVE, RhoGEF and PH domain containing 6)
- ACSL3 (acyl-CoA synthetase long chain family member 3)
- ESCO1 (establishment of sister chromatid cohesion N-acetyltransferase 1)
- RIN2 (Ras and Rab interactor 2)
- PHF3 (PHD finger protein 3)
- TOP1 (DNA topoisomerase I)
- RAP2B (RAP2B, member of RAS oncogene family)
- PTEN (phosphatase and tensin homolog)
- TBC1D22A (TBC1 domain family member 22A)

Decreased expression (100):
- GAPDH (glyceraldehyde-3-phosphate dehydrogenase)
- TMSB10 (thymosin beta 10)
- ASPH (aspartate beta-hydroxylase)
- THSD4 (thrombospondin type 1 domain containing 4)
- HSP90B1 (heat shock protein 90 beta family member 1)
- UBC (ubiquitin C)
- PTPRM (protein tyrosine phosphatase receptor type M)
- FTL (ferritin light chain)
- EGFR (epidermal growth factor receptor)
- RPS3 (ribosomal protein S3)
- PTMA (prothymosin alpha)
- KCNMA1 (potassium calcium-activated channel subfamily M alpha 1)
- INTS6 (integrator complex subunit 6)
- TPT1 (tumor protein, translationally-controlled 1)
- ENO1 (enolase 1)
- HERC4 (HECT and RLD domain containing E3 ubiquitin protein ligase 4)
- HSPA5 (heat shock protein family A (Hsp70) member 5)
- RPS27A (ribosomal protein S27a)
- SEC61G (SEC61 translocon subunit gamma)
- RPLP1 (ribosomal protein lateral stalk subunit P1)
- RPS8 (ribosomal protein S8)
- MYOF (myoferlin)
- RPL35A (ribosomal protein L35a)
- PABPC1 (poly(A) binding protein cytoplasmic 1)
- ACTG1 (actin gamma 1)
- RPS25 (ribosomal protein S25)
- RPL37A (ribosomal protein L37a)
- HSP90AA1 (heat shock protein 90 alpha family class A member 1)
- FNDC3B (fibronectin type III domain containing 3B)
- RPL31 (ribosomal protein L31)
- RPS6 (ribosomal protein S6)
- SCEL (sciellin)
- HSP90AB1 (heat shock protein 90 alpha family class B member 1)
- MT2A (metallothionein 2A)
- PKM (pyruvate kinase M1/2)
- CAV1 (caveolin 1)
- S100A10 (S100 calcium binding protein A10)
- PDLIM5 (PDZ and LIM domain 5)
- CEACAM6 (CEA cell adhesion molecule 6)
- NPAS2 (neuronal PAS domain protein 2)
- RPL8 (ribosomal protein L8)
- EIF1 (eukaryotic translation initiation factor 1)
- AGAP1 (ArfGAP with GTPase domain, ankyrin repeat and PH domain 1)
- RPL12 (ribosomal protein L12)
- SMAD3 (SMAD family member 3)
- RPL19 (ribosomal protein L19)
- RPS19 (ribosomal protein S19)
- RPL11 (ribosomal protein L11)
- MYH9 (myosin heavy chain 9)
- RPS29 (ribosomal protein S29)
- KMT2E (lysine methyltransferase 2E (inactive))
- RPL23 (ribosomal protein L23)
- AKAP12 (A-kinase anchoring protein 12)
- HOMER1 (homer scaffold protein 1)
- AP1S3 (adaptor related protein complex 1 subunit sigma 3)
- ZSWIM6 (zinc finger SWIM-type containing 6)
- DYRK1A (dual specificity tyrosine phosphorylation regulated kinase 1A)
- RPS24 (ribosomal protein S24)
- RPS23 (ribosomal protein S23)
- PPFIA1 (PPFI scaffold protein A1)
- HNRNPA2B1 (heterogeneous nuclear ribonucleoprotein A2/B1)
- GRAMD1B (GRAM domain containing 1B)
- NAP1L1 (nucleosome assembly protein 1 like 1)
- RPL7 (ribosomal protein L7)
- CAPZA2 (capping actin protein of muscle Z-line subunit alpha 2)
- SPDYA (speedy/RINGO cell cycle regulator family member A)
- RPL5 (ribosomal protein L5)
- MACF1 (microtubule actin crosslinking factor 1)
- FLNB (filamin B)
- RPS21 (ribosomal protein S21)
- KRT7 (keratin 7)
- ANKRD37 (ankyrin repeat domain 37)
- FUS (FUS DNA/RNA binding protein)
- NPM1 (nucleophosmin 1)
- RNMT (RNA guanine-7 methyltransferase)
- PPP6R3 (protein phosphatase 6 regulatory subunit 3)
- EEF2 (eukaryotic translation elongation factor 2)
- HSPA8 (heat shock protein family A (Hsp70) member 8)
- IER3 (immediate early response 3)
- APLP2 (amyloid beta precursor like protein 2)
- GRB10 (growth factor receptor bound protein 10)
- HSPA9 (heat shock protein family A (Hsp70) member 9)
- RPS17 (ribosomal protein S17)
- ANKRD11 (ankyrin repeat domain 11)
- RPL34 (ribosomal protein L34)
- ANXA2 (annexin A2)
- PDIA4 (protein disulfide isomerase family A member 4)
- RPS27 (ribosomal protein S27)
- HNRNPH1 (heterogeneous nuclear ribonucleoprotein H1)
- RPS12 (ribosomal protein S12)
- RPLP0 (ribosomal protein lateral stalk subunit P0)
- PCBP2 (poly(rC) binding protein 2)
- RPS4X (ribosomal protein S4 X-linked)
- HDLBP (high density lipoprotein binding protein)
- RPL37 (ribosomal protein L37)
- SHANK2 (SH3 and multiple ankyrin repeat domains 2)
- ASAP1 (ArfGAP with SH3 domain, ankyrin repeat and PH domain 1)
- EIF4A1 (eukaryotic translation initiation factor 4A1)
- IMMP2L (inner mitochondrial membrane peptidase subunit 2)
- LOC112694756 (uncharaterized LOC112694756)

Gene list: Brimonidine_NCI-H1573
Brimonidine perturbation in NCI-H1573 cell line (Tahoe Therapeutics)
